Organism: Homo sapiens
Source: Harmonizome dataset LINCS L1000 CMAP Chemical Perturbation Consensus Signatures
Set type: small molecule perturbation
Association: gene-small molecule associations by differential expression of gene following small molecule perturbation
Measurement: gene expression by L1000 assay

Increased expression (19):
- XIC (X chromosome inactivation center)
- GRN (granulin precursor)
- P3H2 (prolyl 3-hydroxylase 2)
- MYCN (MYCN proto-oncogene, bHLH transcription factor)
- GNA15 (G protein subunit alpha 15)
- NRG2 (neuregulin 2)
- TCEAL9 (transcription elongation factor A like 9)
- PSTPIP1 (proline-serine-threonine phosphatase interacting protein 1)
- CNGB1 (cyclic nucleotide gated channel subunit beta 1)
- TEAD1 (TEA domain transcription factor 1)
- CRCT1 (cysteine rich C-terminal 1)
- TMPRSS11E (transmembrane serine protease 11E)
- SPACA9 (sperm acrosome associated 9)
- CDA (cytidine deaminase)
- ACADM (acyl-CoA dehydrogenase medium chain)
- COL4A5 (collagen type IV alpha 5 chain)
- PRKAR2B (protein kinase cAMP-dependent type II regulatory subunit beta)
- SLC7A7 (solute carrier family 7 member 7)
- SPINT2 (serine peptidase inhibitor, Kunitz type 2)

Decreased expression (16):
RPS4Y1, TP53BP1, FBXL12, GRM6, PPP1R3A, YTHDF1, SLC66A3, MYOD1, MAPKAPK5, MASP1, GRWD1, RRP12, CSPG5, CEP57, KHSRP, GPX2

Set: BRD-K48427969
